Organism: Mus musculus
Source: Enrichr library RNAseq Automatic GEO Signatures Mouse
Set type: genes differentially expressed between conditions of a GEO RNA-seq study

Up-regulated or higher (250):
Actb, Akr1b1, Aldoa, Anapc11, Anxa2, Apoe, Arhgdia, Arhgdib, Arid5a, Atp5f1d, Atp5po, AW822252, Banf1, Batf2, Bgn, Brk1, Bst2, Calr, Capg, Capns1, Ccl12, Ccl4, Ccl5, Cct3, Cdk4,
Cep85, Cfl1, Chd9, Chmp2a, Cnbd2, Cndp2, Cnn2, Col1a1, Col1a2, Col6a1, Comt, Cotl1, Cox4i1, Cox6a1, Cox6b1, Coxfa4l3, Crip1, Cst3, Ctsb, Ctsd, Ctsl, Ctsz, Ctu2, Cxcl9, Ddx24,
Dynlt1b, Edf1, Eef1a1, Eef1b2, Eef1d, Eef1g, Eif3c, Eif3d, Eif3i, Eif5a, Elob, Eno1, Epn1, Erp29, Esd, Fabp5, Fam50a, Fau, Fcgr1, Fcrl2, Folr2, Fscn1, Ftl1, Fxyd5, Gadd45g,
Gba1, Gbp2, Glmp, Gm10275, Gm29216, Gm7336, Gmfg, Gnb2, Gpi1, Gpx1, Gpx4, Gtf2f1, H2-K1, H2-T10, Hmox1, Hsp90aa1, Hspa8, Ifi27l2a, Ifi30, Ifi35, Ifit1, Ifit3, Ifnb1, Ik, Il27,
Irf7, Jpt1, Kars1, Lgals1, Limk2, Lsm4, Lsp1, Mdh2, Me3, Mfge8, Mif, Miga1, Mt2, Myl6, Nmi, Ndufa10, Ndufa2, Ndufa8, Ndufb7, Ndufs3, Nmt1, Nt5dc2, Nudc, Oas1a, Oasl1,
Ogfr, Pde1b, Phgdh, Pla2g7, Plin2, Pnp, Polr2e, Ppia, Ppp1r15a, Prdx2, Prdx5, Psmb10, Psmb6, Psmc3, Psmd4, Psmd7, Psme2, Pstpip1, Rack1, Rars1, Renbp, Rnaset2b, Rnh1, Rpl10a, Rpl13,
Rpl13a, Rpl14, Rpl17, Rpl18, Rpl19, Rpl23, Rpl23a, Rpl24, Rpl26, Rpl27a, Rpl28, Rpl28-ps1, Rpl29, Rpl3, Rpl30, Rpl31, Rpl32, Rpl35, Rpl35a, Rpl35rt, Rpl36al, Rpl36a, Rpl37a, Rpl38, Rpl4, Rpl41,
Rpl6, Rpl7a, Rpl8, Rpl9, Rplp0, Rplp1, Rplp2, Rps10, Rps11, Rps12-ps3, Rps13, Rps15, Rps16, Rps17, Rps18, Rps19, Rps20, Rps21, Rps23, Rps24, Rps25, Rps27, Rps28, Rps29, Rps3,
Rps3a1, Rps4x, Rps5, Rps8, Rps9, Rpsa, S100a10, S100a4, Saa3, Serf2, Serpina3g, Serpine1, Serping1, Spp1, Sh3bgrl3, Slc3a2, Slfn2, Slirp, Snrpd2, Sod1, Sod3, Sparc, Taldo1, Tcirg1, Timp1,
Tmem256, Tmsb10, Tmsb4x, Tnfaip8l2, Tpt1, Tpx2, Trex1, Trim12a, Trim6, Tuba1b, Tuba1c, Tubb5, Txn1, Uap1l1, Ubc, Ube2s, Uba52, Upp1, Uqcr10, Uqcrc1, Vamp8, Vim, Wdfy1, Wfdc17

Down-regulated or lower (250):
Hcfc1, Clec7a, Notch2, Malt1, Mid1, Itprid2, Cpne3, Ranbp2, Vcan, Fndc3a, Mapk1ip1l, Gpr141, Usp9x, Spag9, Hectd1, Lims1, Fcho2, Clic4, Flrt2, Slc6a6, Cnot6l, Mob1a, Klf3, Vcl, Dock4,
Med13l, Tet2, Cmpk2, Itgam, Tns3, Avl9, Nup153, Gvin1, Frmd4a, Ccdc50, Dmxl1, Sh3pxd2b, Otud4, Ifih1, Tlr7, Il7r, Nsd3, Gm4202, Abr, Wipf1, Marcks, Sh3bgrl, Galnt7, Sgk3, Mdfic,
Lamp2, Peli1, Slc30a4, Tnks, Gnptab, Pik3ap1, Vwa5a, Hif1a, Tab2, Hnrnpk, Mtpn, Rasa1, Qki, B3gnt2, Man2a1, Lrch3, Fam91a1, Sppl2a, Clint1, Tlr8, Med13, Cyria, Lratd2, Rnf13, Cpd,
Isoc1, Cltc, Pcdh7, Asap1, Tasor2, Trappc8, Lrch1, G3bp2, Emp1, Tmem170b, Ccnd2, Itga4, Dck, Dennd4c, Caprin1, Rel, Abi1, Etv3, Rab10, Adam10, Xiap, Ppp4r3b, Heatr5a, Ids, Dse,
Prkx, Sash1, Gvin4, Mpeg1, Etnk1, Mapk6, Nfatc3, Gas2l3, Ythdf3, Acsl4, Wnk1, AW549877, Zmiz1, Cd164, Prrc2c, Cd44, Serinc1, Rab6a, Ascc3, Skil, Itgav, Irgm2, Ifi208, Scd1, Mbnl1,
Zfp800, Acap2, Gdf3, Dennd1b, Atl3, Synj1, Serinc3, Washc4, Dock10, Alcam, Atp11c, Usp12, Tlr9, Tor1aip1, Zeb2, Cep170, Tasl2, Pikfyve, Secisbp2l, Mitf, Gna13, Plek, Trim30c, Sec24b, Sav1,
Tlr4, Ankrd17, Ptgs2, Atp2b1, Ankib1, Trip12, Rps6ka3, Kpna3, Ddx3x, mt-Co1, Trim30d, Fgl2, Dtx3l, Eeig2, Pdlim5, Lipg, Usf3, Scd2, Crkl, Zc3h12c, Gls, Zcchc2, Erbin, mt-Nd4l, 9930111J21Rik2,
Sdcbp, Slc4a7, Tmem168, Gtf2a1, Hivep1, Eif4g2, Chd1, Fmn1, Msn, Tnfsf10, Smcr8, Itpripl2, Picalm, Tmod3, Kctd12, Rbpj, Ptbp3, Apaf1, Osbpl8, Sbf2, Usp25, Gsdmd, Adnp, Mex3c, Gbp7,
Btaf1, Susd6, Kat6a, Ep300, Kitl, Ikzf1, Zdhhc5, Mbnl2, Crk, Mef2a, Mier1, Bmpr2, Cpeb4, Nek7, Mgat4a, Ssr3, Kat2b, Asah1, Adam9, Elf1, Wdfy3, Atp13a3, Tle4, Axl, Fndc3b,
Tmed7, App, Golph3, Zfp36l2, Kdr, Dr1, Mtmr6, Rbl1, Tlr3, Abca1, Vcpip1, Homer1, Slc44a1, Arhgap31, Rap1b, Ell2, Slfn9, Slc30a1, Diaph2, Slc23a2, Bach1, Cd36, Nrp2, Ifit2, Pabpc1

Gene list: Macrophages Wild Gsdmd Colitis GSE137827 1
Study: GSE137827
